Organism: Homo sapiens
Source: Enrichr library LINCS L1000 Chem Pert
Set type: genes differentially expressed after treatment with a drug or compound
Resource: https://clue.io/

Up-regulated or higher (128):
- IGFBP6 (insulin like growth factor binding protein 6)
- EFNA5 (ephrin A5)
- ARIH1 (ariadne RBR E3 ubiquitin protein ligase 1)
- IVD (isovaleryl-CoA dehydrogenase)
- RAD50 (RAD50 double strand break repair protein)
- ACAA2 (acetyl-CoA acyltransferase 2)
- AOAH (acyloxyacyl hydrolase)
- ZNF84 (zinc finger protein 84)
- CCL25 (C-C motif chemokine ligand 25)
- MAPRE3 (microtubule associated protein RP/EB family member 3)
- CTSE (cathepsin E)
- KIAA0753 (KIAA0753)
- NUBPL (NUBP iron-sulfur cluster assembly factor, mitochondrial)
- FBXO9 (F-box protein 9)
- MACF1 (microtubule actin crosslinking factor 1)
- GMNN (geminin DNA replication inhibitor)
- KDM4B (lysine demethylase 4B)
- RBM12B (RNA binding motif protein 12B)
- BCL2L10 (BCL2 like 10)
- SH3BP5 (SH3 domain binding protein 5)
- CBFA2T2 (CBFA2/RUNX1 partner transcriptional co-repressor 2)
- AMACR (alpha-methylacyl-CoA racemase)
- DBI (diazepam binding inhibitor, acyl-CoA binding protein)
- EXT1 (exostosin glycosyltransferase 1)
- DLEC1 (DLEC1 cilia and flagella associated protein)
- CA4 (carbonic anhydrase 4)
- BCKDHB (branched chain keto acid dehydrogenase E1 subunit beta)
- CACYBP (calcyclin binding protein)
- POLR1HASP (POLR1H antisense, pseudogene)
- ANK2 (ankyrin 2)
- PSMD10 (proteasome 26S subunit, non-ATPase 10)
- ATRX (ATRX chromatin remodeler)
- ABL1 (ABL proto-oncogene 1, non-receptor tyrosine kinase)
- IGHM (immunoglobulin heavy constant mu)
- FAM149B1 (family with sequence similarity 149 member B1)
- HUS1 (HUS1 checkpoint clamp component)
- CEP76 (centrosomal protein 76)
- CA12 (carbonic anhydrase 12)
- PPP1CA (protein phosphatase 1 catalytic subunit alpha)
- CDK4 (cyclin dependent kinase 4)
- RUVBL1 (RuvB like AAA ATPase 1)
- FBXO11 (F-box protein 11)
- PTK2B (protein tyrosine kinase 2 beta)
- PRPF18 (pre-mRNA processing factor 18)
- IPPK (inositol-pentakisphosphate 2-kinase)
- MSH6 (mutS homolog 6)
- CDK13 (cyclin dependent kinase 13)
- TAF1A (TATA-box binding protein associated factor, RNA polymerase I subunit A)
- HDAC6 (histone deacetylase 6)
- DEXI (Dexi homolog)
- CLPX (caseinolytic mitochondrial matrix peptidase chaperone subunit X)
- PNP (purine nucleoside phosphorylase)
- DDX4 (DEAD-box helicase 4)
- TAPBPL (TAP binding protein like)
- INF2 (inverted formin 2)
- IGF1R (insulin like growth factor 1 receptor)
- ZP2 (zona pellucida glycoprotein 2)
- CLCN7 (Cl-/H+ antiporter 7)
- GAS7 (growth arrest specific 7)
- CTF1 (cardiotrophin 1)
- IL16 (interleukin 16)
- DYNLT3 (dynein light chain Tctex-type 3)
- CCR9 (C-C motif chemokine receptor 9)
- KLHL27 (kelch like family member 27)
- DTL (denticleless E3 ubiquitin protein ligase adapter)
- ABCA5 (ATP binding cassette subfamily A member 5)
- DICER1 (dicer 1, ribonuclease III)
- ALG12 (ALG12 alpha-1,6-mannosyltransferase)
- FAM153A (family with sequence similarity 153 member A)
- JPT2 (Jupiter microtubule associated homolog 2)
- MRPL15 (mitochondrial ribosomal protein L15)
- COL1A1 (collagen type I alpha 1 chain)
- CHRDL1 (chordin like 1)
- CCDC144A (coiled-coil domain containing 144A)
- ADAM23 (ADAM metallopeptidase domain 23)
- BLCAP (BLCAP apoptosis inducing factor)
- DSG2 (desmoglein 2)
- GRIN1 (glutamate ionotropic receptor NMDA type subunit 1)
- GTF3C2 (general transcription factor IIIC subunit 2)
- ATP6V0E1 (ATPase H+ transporting V0 subunit e1)
- NAXD (NAD(P)HX dehydratase)
- ARID4B (AT-rich interaction domain 4B)
- ATRAID (all-trans retinoic acid induced differentiation factor)
- GNAT1 (G protein subunit alpha transducin 1)
- EDEM1 (ER degradation enhancing alpha-mannosidase like protein 1)
- ZNF839 (zinc finger protein 839)
- ALX3 (ALX homeobox 3)
- DIRAS3 (DIRAS family GTPase 3)
- CDH3 (cadherin 3)
- BHLHE40 (basic helix-loop-helix family member e40)
- CTSS (cathepsin S)
- ABCA6 (ATP binding cassette subfamily A member 6)
- EIF1AX (eukaryotic translation initiation factor 1A X-linked)
- ZNRF4 (zinc and ring finger 4)
- ADAM22 (ADAM metallopeptidase domain 22)
- LINC01565 (long independently transcribed non-coding RNA 1565)
- GYS1 (glycogen synthase 1)
- NOTCH1 (notch receptor 1)
- CHMP2B (charged multivesicular body protein 2B)
- CLN8 (CLN8 transmembrane ER and ERGIC protein)
- NR0B1 (nuclear receptor subfamily 0 group B member 1)
- TFAP2A (transcription factor AP-2 alpha)
- HLA-DMA (major histocompatibility complex, class II, DM alpha)
- GET1 (guided entry of tail-anchored proteins factor 1)
- HTR5A (5-hydroxytryptamine receptor 5A)
- CIZ1 (CDKN1A interacting zinc finger protein 1)
- NR0B2 (nuclear receptor subfamily 0 group B member 2)
- NR2E3 (nuclear receptor subfamily 2 group E member 3)
- BDH2 (3-hydroxybutyrate dehydrogenase 2)
- GNB5 (G protein subunit beta 5)
- NTRK2 (neurotrophic receptor tyrosine kinase 2)
- ARHGAP28 (Rho GTPase activating protein 28)
- BATF (basic leucine zipper ATF-like transcription factor)
- CD28 (CD28 molecule)
- PLS1 (plastin 1)
- AAGAB (alpha and gamma adaptin binding protein)
- HFE (homeostatic iron regulator)
- KNL1 (kinetochore scaffold 1)
- GPATCH1 (G-patch domain containing 1)
- HECW1 (HECT, C2 and WW domain containing E3 ubiquitin protein ligase 1)
- PSG1 (pregnancy specific beta-1-glycoprotein 1)
- FKBP1A (FKBP prolyl isomerase 1A)
- BAX (BCL2 associated X, apoptosis regulator)
- PMAIP1 (phorbol-12-myristate-13-acetate-induced protein 1)
- HMGA2 (high mobility group AT-hook 2)
- ATXN2L (ataxin 2 like)
- DPT (dermatopontin)
- CLTA (clathrin light chain A)

Down-regulated or lower (73):
BCLAF1 CXCR3 CCNF PDE4DIP AP3D1 BTD CCDC25 CDK10 BRD7 RETREG2 CHRNA4 ADCY2 EID1 PRCP CATSPERG COX7C ST3GAL5 CSGALNACT2 FMO2 GNG13 C11orf71 COLGALT2 CHRNA3 CREB3L1 CDH6
CETN2 CCDC59 RFNG CDKN2D BAP1 ACADL REX1BD CHD7 RGS2 CAPN10 DCAF8 ACSBG1 AKT1 POP4 EIF2S2 GRM5 APC CXXC1 BRD4 SBSPON FIRRM XBP1 CILP SFRP1 HMGCS1
GAPDH ITPR1 ATP5MJ STAT5B SLC5A6 INSIG1 NOLC1 ELOC CALM1 KCTD5 NFATC4 ADCK2 CCDC81 TSKU ADSS2 IDH3G AFF3 COPZ2 MCUR1 FRZB ARID5B ISL1 ATG9A

Gene set: CPC005 HA1E 24H-tetrindole mesylate-10.0
